Jmjd1c Bone marrow cells Loss GSE75576
Mus musculus, Enrichr library RNA-Seq Disease Gene and Drug Signatures from GEO

Study: GSE75576
Set type: genes differentially expressed between conditions of a GEO RNA-seq study
Resource: http://www.ncbi.nlm.nih.gov/geo/

Up-regulated or higher (498):
Abcg1 Abhd5 Abr Acp3 Actb Actg1 Actr2 Actr3 Adcy3 Adcy7 Adgre1 Adgre5 Adipor1 Adipor2 Adss1 Alas1 Alox5ap Anp32b Anxa11 Anxa2 Anxa3 Anxa5 Ap3b1 App Arhgap25
Arhgap31 Arhgdia Arhgdib Arhgef3 Arl4c Arl6ip1 Arpc1b Arpc2 Arpc3 Arpc4 Arpc5 Arsg Asnsd1 Asph Atg9a Atp11b Atp2a3 Atp6ap1 Atp6v1b2 Atp6v1e1 B2m B4galt1 BC005537 BC100530 Bhlhe40
Bin2 Bsg Btf3 Btg1 Btk C3 C5ar1 Calm1 Calm2 Canx Cap1 Capg Capn2 Capza2 Capzb Cast Cbl Ccdc80 Ccl3 Ccl6 Ccl9 Ccna2 Ccnb1 Ccnd2 Ccng1
Ccr1 Ccr2 Cd164 Cd24a Cd300a Cd300lb Cd300ld Cd300lf Cd33 Cd34 Cd38 Cd44 Cd47 Cd52 Cd53 Cd63 Cd84 Cd9 Cd93 Cdc42 Cdc42se1 Cdk2ap2 Cdkn1a Cfl1 Cfp
Cish Cited2 Clec4a2 Clec4e Clec5a Clec4n Clec7a Clic1 Cltc Cmip Cndp2 Cnn2 Copa Coro1c Coro2a Coro7 Cotl1 Cpd Csf1r Csf2rb Csf2rb2 Cst3 Cst7 Ctnnb1 Ctsa
Ctsb Ctsd Ctss Cux1 Cxcr4 Cyb5r4 Cyba Cyfip2 Cyth4 Cytip Dab2 Ddx3x Degs1 Diaph1 Dmxl2 Dock2 Dok2 Dpep2 Dstn Dusp6 Dynlt1b Edem1 Egr1 Ehd1 Eif1
Eif3a Eif5 Emb Emilin2 Eno1 Ero1a Esd Esyt1 Evi2a F10 F2rl2 F5 Fam168b Fasn Fcer1g Fcgr2b Fcgr3 Fcgr4 Fgd3 Flna Flnb Fmnl1 Fnbp1l Fndc3a Frrs1
Fth1 Ftl1 Fxyd5 Fyb1 Gabarap Gapdh Gapt Gas7 Gba1 Gclm Gda Gdi2 Glipr1 Glrx Gm13237 Gm29216 Gm2a Gvin2 Cstdc4 Gm7336 Gnai2 Gnai3 Gnas Gnb1 Gns
Gpnmb Gpr141 Grn Gsn Gsr Gstt1 Gvin1 H2-D1 H2-Q10 H2-T23 H2az1 H3f3b Hacd4 Hcls1 Hexa Hif1a Hjurp Hmgb2 Hmgn2 Hnrnpa3 Hp Hsp90b1 Hspa5 Idh1 Ier5
Ifngr1 Ikbke Ikzf1 Il17ra Il18rap Il1r2 Il1rn Il4ra Inpp5d Itgam Itgb2 Itgb3 Itgb5 Itm2b Ivns1abp Jak1 Kctd12 Kdm7a Kif11 Klf6 Klhl6 Kpna2 Lair1 Lamp1 Lamp2
Laptm5 Lbr Lcp1 Lcp2 Ldlr Leprot Lgals1 Lgals3 Lgals9 Lilrb4b Lilrb4a Lipa Litaf Lpl Lrp1 Lrp12 Lrrc8d Lrrfip1 Lsp1 Ly6e Lyn Lyz2 Man2a1 Man2b1 Mapk14
Mbnl1 Mcl1 Mdm2 Mefv Mgam Mgst1 Mki67 Mmp8 Mpeg1 Msn Msrb1 mt-Co1 mt-Co2 Mtdh Mthfd2 Mtmr3 Mtpn Mvb12b Myh9 Myl12a Myl12b Myl6 Myo1f Myo5a Nabp1
Napsa Nbeal2 Ncoa4 Ncor2 Ndrg1 Neurl3 Nfam1 Nfe2l2 Ninj1 Nlrp3 Notch1 Notch2 Npc2 Npepps Nt5e Nucleolin Oas3 Olr1 Osbpl8 Ostf1 P4hb Pcyt1a Pdcd6ip Pdia3 Pfn1
Pgam1 Pgd Pgk1 Phf20l1 Gpi1 Pik3ap1 Pik3cg Pilra Pira2 Pirb Pitpna Pkm Pla2g4a Plec Plek Plin2 Plp2 Pmaip1 Por Ppp1ca Ppp1r12a Ppp1r15b Ppt1 Prdx5 Prelid1
Prkar1a Prkcd Prkd3 Psap Ptafr Pten Ptgs1 Ptk2b Ptpn12 Ptpn6 Ptprc Pygl Rab32 Rab5c Rab7 Rac1 Rac2 Rad21 Rap1b Rap1gap2 Rara Rasgrp4 Rassf4 Rassf5 Rbms1
Rbpj Rcsd1 Reep3 Rgs18 Rgs2 Rgs5 Rhoa Rhob Rin3 Rnasel Rnf10 Rnf130 RP24-560O24 Rps6ka1 S100a11 Samhd1 Samsn1 Sash1 Sat1 Sc5d Scarb1 Scd2 Sdcbp Sdf4 Sell
Selplg Sema4a Sema4d Serf2 Serinc3 Serp1 Serpina3g Serpinb1a Sft2d2 Sh3bgrl3 Siglece Sirpa Ski Sla Slc12a6 Slc25a37 Slc43a2 Slc6a6 Slfn2 Slpi Smc2 Smc4 Snx2 Soat1 Sorl1
Spint1 Sqor Sri Ssr3 St8sia4 Stk10 Stk17b Stk24 Stom Stt3b Surf4 Syk Sypl1 Tagln2 Tax1bp1 Tecr Tgfbr2 Thbs1 Tle3 Tln1 Tlr13 Tlr2 Tmbim6 Tmed10 Tmed2
Tmem154 Tmem43 Tmem71 Tmpo Tmsb10 Tmsb4x Tnfaip2 Top2a Tpd52 Tpi1 Tpm3 Tpm4 Tpr Tpx2 Trp53inp1 Tsc22d1 Ttc7 Tuba1b Tuba1c Tuba4a Tuba8 Tubb5 Txnip Tyrobp Ubb
Ubc Ube2c Ube2d3 Ucp2 Uggt1 Ugt1a7c Unc93b1 Vapa Vegfa Vim Vmp1 Vsir Wdr1 Wfdc17 Wipf1 Wipi1 Wnk1 Wsb1 Ywhae Zfp36l1 Zfp36l2 Zfp608 Zyx

Down-regulated or lower (499):
Abcc8, Abhd11, Aco2, Actn1, Actn4, Adpgk, Adsl, Ahcy, Ahsa1, Ak2, Aldh2, Amfr, Ampd2, Ankrd13a, Ankrd28, Anxa1, Arap3, Arhgap4, Arhgap45, Arhgef1, Arid1a, Ash2l, Atf5, Atg12, Atg2a,
Atp5f1b, Atrn, Atxn2l, B4galnt1, Baz1a, Bckdha, Bcor, Bop1, Bri3bp, Bzw2, C1qbp, C2cd5, Cad, Camp, Capns1, Caprin1, Card9, Ccdc88b, Ccdc97, Cct2, Cct3, Cct5, Cct7, Cd177, Cd37,
Cdc37, Cdca7, Cdk2, Cdk2ap1, Cdk4, Cdk6, Ceacam1, Ceacam10, Cebpa, Cebpd, Chd9, Chil3, Clstn3, Cmah, Cmtm7, Copb1, Coro1a, Crispld2, Ctsg, Cxcl2, Nopchap1, Dach1, Dcun1d1, Ddx17, Dhx15,
Dhx9, Dkc1, Dnajc10, Dnmt1, Dtymk, Eef1a1, Eef1b2, Eef1g, Eef2, Eef2k, Eif3b, Eif3c, Eif3e, Eif3f, Eif3i, Eif3k, Eif3l, Eif4a1, Eif4b, Eif4g1, Eif4g2, Eif4g3, Eif5a, Elane, Emilin1,
Erbin, Erdr1x, Etfb, Ewsr1, Exosc5, Fam107b, Fbrs, Fermt3, Fes, Fgd2, Fkbp4, Frat2, Fubp1, Fus, Fut8, G3bp1, Galk1, Gart, Gatm, Gca, Gcn1, Gfi1, Gga2, Glrx3, Gm10076,
Gm10275, Gm10288, Gm15427, Gm15500, Rpl35rt, Gm4366, Rps7-ps3, Gm7536, Gm9794, Gmfg, Gne, Gng12, Got2, Grk2, Gtf2h1, Gtf2i, Gtpbp2, Gusb, Hcfc1, Hdc, Hdgf, Hdlbp, Heg1, Hk3, Hmga1,
Hnrnpa0, Hnrnpa1, Hnrnpa2b1, Hnrnpab, Hnrnpf, Hnrnph1, Hnrnpl, Hnrnpu, Hoxa5, Hoxa9, Hp1bp3, Hpgd, Hsp90ab1, Hspa8, Hspd1, Hspe1, Hsph1, Htra2, Huwe1, Iars2, Ide, Idh2, Ifitm1, Ifitm6, Igfbp4,
Impdh2, Ino80e, Ipo5, Ipo7, Isyna1, Itgb2l, Jmjd1c, Kars1, Kmt2d, Kmt5c, Larp1, Lars2, Lcn2, Leng8, Limd2, Lmo2, Ltf, Ly6c2, Lyl1, Mafg, Man2a2, Map4k2, Mapkapk3, Mat2a, Matk,
Maz, Mbd6, Mcm2, Mcm3, Mcm4, Mcm6, Mcm7, Mdn1, Mga, Mgat5, Mib1, Mif, Miga1, Mllt10, Mmp25, Mmp9, Mogs, Mpo, Mrfap1, Ms4a3, Msh2, Msi2, mt-Co3, mt-Cytb, mt-Nd1,
mt-Nd2, mt-Nd4, mt-Nd5, Mt1, Mtus1, Muc13, Mxd1, Myb, Mybbp1a, Mybl2, Myc, Myo7a, Nap1l1, Nat10, Ncf1, Nedd4, Ngp, Nme2, Noc2l, Noct, Nol6, Nolc1, Nomo1, Nono, Nop2,
Nop53, Nop56, Npm1, Nr1h2, Nrg4, Nsun2, Numa1, Nup210, Oaz1, Odc1, Ogfrl1, Ogt, Olfm4, P2rx3, Pa2g4, Pabpc1, Pabpc4, Paics, Pak1, Pan3, Parp1, Pbx3, Pcbp1, Pdcd11, Pdcd4,
Pde3b, Pde8a, Pebp1, Pex6, Pfas, Pfkp, Pgls, Pglyrp1, Phb2, Phkb, Pim1, Pitrm1, Plac8, Plcb2, Plppr3, Plscr3, Pnkp, Pnpla7, Pold1, Polr1a, Ppan, Ppid, Ppm1e, Ppm1f, Ppm1g,
Ppp2r5a, Ppp6r1, Prmt1, Prpf31, Prpf8, Prtn3, Psat1, Psma1, Ptbp1, Ptbp3, Ptma, Ptov1, Ptprs, Qars1, Rab3gap1, Rab44, Rab6a, Rack1, Rasa2, Rbbp7, Rcc2, Retnlg, Retsat, Rhoj, Rinl,
Rnf123, Rnf220, Rnpep, Rogdi, Rpl10, Rpl10-ps3, Rpl10a, Rpl10a-ps1, Rpl11, Rpl12, Rpl13, Rpl13a, Rpl14, Rpl15, Rpl15-ps3, Rpl17, Rpl18, Rpl18a, Rpl21, Rpl22, Rpl22l1, Rpl23, Rpl23a, Rpl24, Rpl27a, Rpl28,
Rpl28-ps1, Rpl29, Rpl3, Rpl30, Rpl31, Rpl31-ps8, Rpl32, Rpl34, Rpl35, Rpl35a, Rpl36, Rpl36a, Rpl37a, Rpl38, Rpl39, Rpl4, Rpl41, Rpl6, Rpl7, Rpl7a, Rpl7l1, Rpl8, Rpl9, Rplp0, Rplp1,
Rplp2, Rpn1, Rps10, Rps11, Rps12, Rps12-ps3, Rps13, Rps14, Rps15, Rps15a, Rps16, Rps16-ps2, Rps17, Rps18, Rps19, Rps2, Rps20, Rps21, Rps23, Rps23-ps1, Rps24, Rps25, Rps26, Rps27, Rps27a,
Rps29, Rps3, Rps3a1, Rps4x, Rps5, Rps6, Rps7, Rps8, Rps9, Rpsa, Rpsa-ps10, Rsrp1, Ruvbl2, S100a8, S100a9, Serbp1, Set, Sf1, Sf3b3, Sfpq, Sgk3, Sh2b1, Sh2d5, Sh3bp1, Shmt2,
Sipa1, Six1, Slc16a1, Slc1a5, Slc25a3, Slc25a5, Slc38a2, Slc38a6, Slc3a2, Slc48a1, Slc68a1, Slc7a11, Slfn4, Slk, Smarcc1, Snd1, Snrnp70, Sord, Sort1, Sos2, Sp100, Sp140, Spint2, Spn, Spp1,
Srcap, Srgn, Srm, Srp68, Srrm2, Srrt, Srsf1, Srsf2, Srsf6, St13, Stfa1, Stfa2, Stfa2l1, Stk16, Stk26, Stxbp5, Supt5, Tap2, Tardbp, Tars2, Tcf24, Tcp1, Tfec, Tfpi, Thop1,
Tnpo1, Top3b, Trp53, Tpt1, Tpt1-ps3, Trap1, Trim28, Trmt1, Trmt2a, Tspan32, U2af2, Uba2, Ubap2, Uhrf1, Uqcrc1, Usp47, Usp7, Vcam1, Wdr12, Xbp1, Xpot, Ybx1, Ybx3
